# BRD-A45498368_WYE-125132_HS578T_24_h_1.11_um

Organism: Homo sapiens
Source: Harmonizome dataset LINCS L1000 CMAP Signatures of Differentially Expressed Genes for Small Molecules
Set type: small molecule perturbation
Association: gene-small molecule associations by differential expression of gene following small molecule perturbation
Measurement: gene expression by L1000 assay

Increased expression (144):
1060P11.3 ABCG1 AGTPBP1 AHNAK2 AKAP9 AMDHD2 ANGPTL2 ANK3 ANKRD36B ANXA4 ARMCX1 ASPN ATG12 AZGP1 CAMLG CCN2 CCNB1IP1 CCNG2 CDC25B CDK19 CEP68 CHI3L1 CHRDL1 CIRBP CLEC2B
COCH COL11A1 COL8A2 COLEC11 COQ8A COX7A1 CRYAB CSGALNACT1 CTSK DCLK1 DICER1 DIP2C DKK1 DLK1 DNAJB2 DUSP3 EIF4A2 EMP1 F13A1 F2RL1 FAM8A1 FGF13 FNBP1 FNTA FXR1
FXYD2 FZD7 GAB2 GABBR1 GCC2 GLG1 GPRASP1 GPRC5B GRB14 GSE1 GSN GSPT2 H2AC25 HDAC6 HEPH HMGA2 HSD17B2 HSPA2 HSPB7 IDS IGBP1 IRS2 ITGBL1 ITPR3 JADE2
JUP KIF5C KLHL21 KLHL24 LEPR LGALS3 LGALS4 LINC00342 LXN MAFF MAGED1 ME3 MFGE8 MTMR11 MYO6 N4BP2L1 NAP1L1 NCOA3 NINL NONO NPC1 NPDC1 NPTX2 NT5E OPTN
PDE4B PHYH PILRB PLA2G2A PLA2G4C PROM1 PRR15L PTGIS RAP2A RGS17 RRAGD SAT1 SH3BP5 SLC25A6 SLC38A1 SNHG32 SOD2 SOX9 ST18 STX7 SULT1C2 SYNE3 SYNM TCF7L2 TFPI
TFPI2 THBS4 TM4SF1 TNPO1 TPR TRAK2 TRIB2 TSPAN4 TTC3 UBE2B VAT1 VCAN VNN1 WASHC4 WDR13 WWP1 ZDHHC11 ZNF277 ZNF292

Decreased expression (135):
WARS1, TMEM97, GLIPR1, HSPA5, LRRC17, MARS1, SQLE, FOLR1, HMGCS1, MYCBP, CTSC, PFN2, CKLF, ACAT2, LRRC59, TMEM176B, TMEM14A, IFT25, EMP3, PDIA4, AARS1, CDC25A, NME4, HEY1, POLE2,
SRGN, PGK1, MCM2, CTSZ, EMP2, CD320, TIMELESS, PLAC8, GINS1, MANF, PGAM1, TMT1A, PHGDH, MYBL2, RPN2, MCM3, STRA13, GINS3, FKBP14, BNIP3, CDK2, CYB5A, GSTP1, SLC7A11, TK1,
S100A11, ALDH3A1, SDF2L1, PLOD2, PEX11A, ALG8, ALDH1A1, GINS2, LMNB1, RGS1, SLC16A3, NAT1, TNFAIP3, IDI1, AKR1C3, SCARB1, ASPH, ATF6, EIF4EBP1, MLLT11, MTHFD2, LYZ, SORD, GCLM, DHCR24,
FADS1, ICMT, MSMO1, DTL, PON2, SLC1A4, TUBG1, GALE, RRM2, SNRNP25, CBS, ESR1, TYMS, ZWINT, CXCL10, CCNE2, EPB41L3, WNT5A, HEG1, CYP4B1, DDIT4, MCAM, SCGB2A1, CXCL8, EGLN3,
SFTPB, APOC1, PYCR1, PSAT1, SCD, PCNA, YARS1, SKP2, TARS1, PGD, EPHX1, FEN1, PIR, GSTM3, IGKC, CFH, CSRP2, CKAP4, MCM10, CTPS1, ALDH2, ASNS, COL1A2, CDC45, FGFBP1,
CCND3, GCLC, NME1, CDC6, MCM5, CENPU, RAB5IF, DUT, SEL1L3, GBP1
